# BRD-A34751532_-666_MCF7_24.0_h_10.0_um

Organism: Homo sapiens
Source: Harmonizome dataset LINCS L1000 CMAP Signatures of Differentially Expressed Genes for Small Molecules
Set type: small molecule perturbation
Association: gene-small molecule associations by differential expression of gene following small molecule perturbation
Measurement: gene expression by L1000 assay

Increased expression (71):
- FDXR (ferredoxin reductase)
- DDB2 (damage specific DNA binding protein 2)
- BTG2 (BTG anti-proliferation factor 2)
- RFX5 (regulatory factor X5)
- LGALS3BP (galectin 3 binding protein)
- AMIGO2 (adhesion molecule with Ig like domain 2)
- TIMP1 (TIMP metallopeptidase inhibitor 1)
- SESN1 (sestrin 1)
- AZGP1 (alpha-2-glycoprotein 1, zinc-binding)
- L1CAM (L1 cell adhesion molecule)
- PIK3R3 (phosphoinositide-3-kinase regulatory subunit 3)
- TP53I3 (tumor protein p53 inducible protein 3)
- PHLDA3 (pleckstrin homology like domain family A member 3)
- GRN (granulin precursor)
- LRP10 (LDL receptor related protein 10)
- FAS (Fas cell surface death receptor)
- ADGRE5 (adhesion G protein-coupled receptor E5)
- EPHA2 (EPH receptor A2)
- AREG (amphiregulin)
- LMNA (lamin A/C)
- MIR22HG (MIR22 host gene)
- TIGAR (TP53 induced glycolysis regulatory phosphatase)
- PLXNB2 (plexin B2)
- GADD45A (growth arrest and DNA damage inducible alpha)
- MVP (major vault protein)
- TOB1 (transducer of ERBB2, 1)
- ACTA2 (actin alpha 2, smooth muscle)
- NEBL (nebulette)
- TP53TG1 (TP53 target 1)
- TSPAN31 (tetraspanin 31)
- GATA3 (GATA binding protein 3)
- TCN1 (transcobalamin 1)
- ABAT (4-aminobutyrate aminotransferase)
- PHLDA2 (pleckstrin homology like domain family A member 2)
- SMAD3 (SMAD family member 3)
- ZMAT3 (zinc finger matrin-type 3)
- DDIT4 (DNA damage inducible transcript 4)
- GLS (glutaminase)
- MICALL2 (MICAL like 2)
- MYOF (myoferlin)
- BAX (BCL2 associated X, apoptosis regulator)
- PLAT (plasminogen activator, tissue type)
- ALDH1A3 (aldehyde dehydrogenase 1 family member A3)
- TSC22D3 (TSC22 domain family member 3)
- SPATA20 (spermatogenesis associated 20)
- ERBB2 (erb-b2 receptor tyrosine kinase 2)
- ABCC3 (ATP binding cassette subfamily C member 3)
- SCPEP1 (serine carboxypeptidase 1)
- GSN (gelsolin)
- COMP (cartilage oligomeric matrix protein)
- FOSL2 (FOS like 2, AP-1 transcription factor subunit)
- H2AC6 (H2A clustered histone 6)
- PLK2 (polo like kinase 2)
- DUSP4 (dual specificity phosphatase 4)
- FHL2 (four and a half LIM domains 2)
- OBSL1 (obscurin like cytoskeletal adaptor 1)
- FOSL1 (FOS like 1, AP-1 transcription factor subunit)
- PDCD4 (programmed cell death 4)
- TFAP2B (transcription factor AP-2 beta)
- YPEL5 (yippee like 5)
- LOXL1 (lysyl oxidase like 1)
- H2BC21 (H2B clustered histone 21)
- GSTM3 (glutathione S-transferase mu 3)
- TRIM22 (tripartite motif containing 22)
- JAG1 (jagged canonical Notch ligand 1)
- 1060P11.3
- KDM5B (lysine demethylase 5B)
- CYFIP2 (cytoplasmic FMR1 interacting protein 2)
- SLC2A6 (solute carrier family 2 member 6)
- PDGFA (platelet derived growth factor subunit A)
- CRIP2 (cysteine rich protein 2)

Decreased expression (171):
ADM, ANP32E, ASF1B, ASPM, ATAD2, AURKA, AURKB, BARD1, BIRC5, BLM, BRCA1, BUB1, CCNA2, CCNE2, CCNF, CDC20, CDC25A, CDC42, CDC45, CDC6, CDC7, CDCA3, CDCA4, CDCA8, CDK1,
CDKN3, CDT1, CENPA, CENPE, CENPF, CENPM, CENPN, CENPU, CEP55, CHAF1A, CHEK1, CIT, CKS1B, CSRP2, DCK, DEK, DEPDC1, DHFR, DLGAP5, DNAJC9, DONSON, DSCC1, DTL, DUT, E2F8,
ESPL1, EXO1, EZH2, FABP5, FANCA, FANCI, FBXO5, FEN1, FIRRM, FOXM1, GINS1, GINS2, GMNN, GTSE1, H2AX, H2AZ1, H4C3, HELLS, HERC5, HJURP, HMGB2, HMMR, IMPA2, KIF11, KIF14,
KIF15, KIF18B, KIF20A, KIF23, KIF2C, KIF4A, KIFC1, LMNB1, MAD2L1, MCM10, MCM2, MCM3, MCM4, MCM5, MCM6, MCM7, MCUR1, MELK, MIS18A, MKI67, MSH6, MT1F, MT1H, MT1HL1, MT1X,
MYBL2, NASP, NCAPG, NCAPG2, NCAPH, NDC80, NEIL3, NEK2, NEMP1, NMU, NUSAP1, OIP5, PBK, PCLAF, PCOLCE2, PHGDH, PLK1, PLK4, POLA1, POLD3, POLE2, POLQ, PRC1, PRDX4, PRIM1,
PSIP1, PSRC1, PTTG1, RACGAP1, RAD51, RAD51AP1, RBBP8, RFC2, RFC3, RFC4, RFC5, RMI1, RNASEH2A, RRM1, RRM2, SDC2, SHCBP1, SKA1, SLC1A4, SLC39A8, SMAD1, SMC2, SMC4, SPAG5, SPC25,
STMN1, SUV39H1, SYNE2, TACC3, TIMELESS, TK1, TMEM97, TMPO, TOP2A, TOPBP1, TPX2, TRA2B, TRIP13, TTK, TUBB, TYMS, UBE2C, USP1, VRK1, ZWILCH, ZWINT
